IFNGR2
Homo sapiens, Harmonizome dataset LINCS L1000 CMAP CRISPR Knockout Consensus Signatures

interferon gamma receptor 2 (interferon gamma transducer 1). This gene (IFNGR2) encodes the non-ligand-binding beta chain of the gamma interferon receptor. Human interferon-gamma receptor is a heterodimer of IFNGR1 and IFNGR2. Defects in IFNGR2 are a cause of mendelian susceptibility to mycobacterial disease (MSMD), also known as familial disseminated atypical mycobacterial infection. MSMD is a genetically heterogeneous disease with autosomal recessive, autosomal dominant or X-linked inheritance. [provided by RefSeq, Jul 2008] (NCBI Entrez Gene Database, 3460)

Link: https://ncbi.nlm.nih.gov/gene/3460
Set type: gene perturbation
Association: gene-gene associations by differential expression of gene A following perturbation of gene B
Measurement: gene expression by L1000 assay

Increased expression (250):
MAP7 GNAS LCN2 S100A8 S100P COG7 SPRR3 TACSTD2 LTF TNFAIP3 PERP CRYAB MYBPC1 FABP7 TPM4 CNTN1 SIK1 RGCC CXCL8 TNNC1 S100A9 TTN AK1 ABLIM1 SRC
PDE4DIP BASP1 SLN IL1B ATP6V1D KRT7 FHL1 LITAF LXN RNF167 XIC MSMB CXCL5 FBN2 SAT1 ATF3 CHGB PPP1R15A PTP4A1 CEMIP NPIPB3 MYL1 MAFF TIMM22 MBL2
ZC3H12A ACTA1 YBX3 CKM HTRA1 TFPI2 KLHL24 ZNF91 GABRP ANXA1 KLHL41 TRIM29 GFAP PI3 CXCL1 IKBKE SGK1 PTHLH GPRC5A SOD2 ANGPT1 ZNF331 NRCAM DAB2 IL1RN
ZIC1 HMOX1 TM4SF1 NEBL KLF9 NDRG4 CAPN3 PRPF4 ACTN2 FABP5 KLF4 JUNB TARP SERPINB2 TSPO TGM2 MAP3K5 ADM KLK10 GJA1 HLA-DQA1 ADAMTS5 CA8 ZDHHC6 PEG10
FN1 TCTA CSRP3 CLDN7 TNNC2 HPGDS IFRD1 MYL11 SLPI CAPG RFTN1 BMP7 WIF1 IRS2 FIS1 YPEL5 ACTC1 NPR3 MAP1LC3B TRIM16 HACD1 MYL2 ATP6V1G1 SLC2A5 PLAUR
DLST UPK1B GABARAPL1 ZDHHC11 MYOZ2 KLF2 ALOX5AP TLK2 SMC1A BIN1 ZBTB38 DKK1 COQ8A EPAS1 SERPINB1 ENTPD3 HLA-A RHCG CEBPD SYNE1 LDB3 DUSP1 CD74 TPD52L1 VAMP8
ACP5 NMRK1 MAGEH1 ARMCX1 MMP7 RAD23B KRT5 SORBS2 PDE4B ELL2 PLK2 TPM3 RAB11FIP1 SH3BGR PTBP3 KRT13 NR4A3 KPNA4 SULF1 FAM171A1 SPOCK2 S100A7 ST3GAL5 CHI3L1 CYBA
ALDH3A1 FRMD4B NDFIP1 REXO2 PLEK2 TRIP6 CD59 TNNI1 AREG ZNF136 NOX4 CHRNA1 ZNF43 TNNI2 SMPX HSPB7 CTSB RRAGD IRF6 PHYH WIPI1 AUTS2 AKAP8 ATP1B2 SLC17A5
MYH2 CKS2 RNF125 NT5C2 FAM30A PTK2B KRT23 BTF3P11 FAM107A CHP1 KRT17 CHI3L2 CYP24A1 IPO7 HEY1 NDRG2 NR1D2 MYOZ1 DYNLL1 GUCY1A1 CORO1A LYPD3 JUN AMIGO2 TRMT2B
SLC2A3 BTG2 SERPINB8 FOXC1 LTBP2 CLDN4 GPX1 STX8 MB MYC MUC5B EIF2S3 HSPB8 PDLIM3 S100A10 TSPAN1 MITF LSP1 LRRN3 PALLD CD84 PDE8B DSG3 CLCA4 BSPRY

Decreased expression (247):
SSBP2, DNAJA3, RPS4Y1, GAPDH, NID1, EIF1AY, HBB, BST2, C7, TFPI, JCHAIN, FABP1, NPY1R, KDM5D, HS2ST1, COL14A1, BCHE, COL18A1, SELENBP1, AKR7A2, MATN2, TMT1A, MX2, MAGEA3, CHSY1,
SLC30A1, ISG15, CFH, APOB, HEPH, SLC3A1, ADIRF, HERC5, SYBU, IGFBP2, COL6A2, RRAGA, SELENOP, SERPINE2, CRIP2, FGFR1, HOXB6, PGAM1, PXMP2, IFI44, PRDX2, CRISPLD2, SNX11, APOA1, EGLN3,
SYNGR3, LSM5, IFI44L, ATP1A1, UGT2B17, CD40, KANK2, ENO2, CLU, ARHGEF40, BEX1, CBS, SAP30, ORC1, LY6E, OLFM1, XK, MT1G, ARNT2, NELL2, G3BP1, GREM1, RESF1, DHCR24, ADH1C,
CD93, SLC39A14, CLEC11A, HMG20A, FGFR2, ZNF217, RAI2, HOXB7, APOC3, CXCR4, IFI6, CAV1, NLGN4X, CDCA4, TYMP, WT1, CPS1, UGT2B28, CCL5, CAMK2N1, DEGS1, GBA1LP, VCAM1, GCHFR, MX1,
SLC24A3, ALB, IGFBP5, UGT2B15, E2F8, NSG1, NMU, DCXR, ACVR1B, GSTM3, SERPING1, SPC25, SLC6A8, IGF2BP3, EPHB2, ITPRID2, MGP, HAL, PLIN2, CCL19, CR2, HSD17B2, ANXA5, ALDOB, CFI,
EEF1A2, GLDC, PRKAR2B, CXCL12, CDC7, APOA2, GPI, BIRC3, SIDT2, CPOX, NEIL3, OGFOD3, PPA2, AZF1, SLC16A1, ANKS1A, NETO2, SDC4, AIM2, RAPSN, FBXO5, QPRT, ZCCHC24, SCGB1D2, JADE2,
MMD, PQBP1, AK4, ADCY9, LRRFIP1, COL5A2, GPRC5C, KIAA0232, CCN3, RNF38, MRPS30, OLFM4, PTGER3, CCL8, CBX1, UBE2E3, ABHD3, DTYMK, POGLUT2, PMEL, ITIH3, CCL21, REC8, TMX4, ZFP36L1,
LAMP5, C1R, TMSB15A, FABP6, PDGFC, EPHX2, COL3A1, AFF1, CFD, MAGEA12, C4BPA, FAM162A, IQGAP2, SLC7A8, TFF3, AMPH, ST6GAL1, IRAK3, C1orf115, L1TD1, CXCL10, INSIG2, GALT, TBCD, DHRS1,
EFNA4, CHP2, VKORC1, PRMT2, LOXL1, DMXL2, THY1, RALGAPA1, GALNT10, NUP85, TMEM106C, PDE2A, ACKR1, SLC37A4, BAD, AOC3, CFTR, LAGE3, NR5A2, CBR4, CYP1B1, FGB, MT2A, MT1H, TMEM131,
FGG, SPRED2, CLC, PMS1, ARHGAP29, P4HB, ADH1B, AHSG, SLIT2, ATMIN, SMCHD1, IFIT1, MDK, PCGF2, YY1AP1, TRPM4, RSBN1, NR2F2, CHN1, GPAA1, RAD51AP1, SERPINA1
